Organism: Mus musculus
Source: Enrichr library RNAseq Automatic GEO Signatures Mouse
Set type: genes differentially expressed between conditions of a GEO RNA-seq study

Up-regulated or higher (250):
Aak1, Abca4, Abcc9, Abhd2, AC149090.1, Adam23, Adamts1, AI593442, Anpep, Ap2b1, Aplp1, App, Atp1a1, Atp1a3, Atp1b1, Atp2a2, Atp8a1, Atrn, Baiap2l2, Bsg, C2cd2, C3ar1, Ca10, Ca12, Ca15,
Hpca, Cacna2d1, Cadm3, Calml4, Camk2a, Camk2b, Camsap3, Ccl2, Ccl5, Cd274, Cd53, Cd55, Cd74, Cdkn1c, Cdkn3, Cdr2, Celsr2, Cgnl1, Chaf1b, Chdh, Cldn1, Cldn2, Cldn3, Cldn9, Clstn1,
Cmtm7, Cnnm2, Cnot3, Cntn1, Cntnap2, Creg2, Csf1r, Ctsb, Ctsd, Ctss, Dhtkd1, Dnm1, Ecrg4, Lbp, Elovl7, Eno2, Enpp2, Epha7, Ephx1, Esrrg, F5, Fads2, Fam163b, Fam3a, Folr1,
Fsd1l, Fstl5, Fxyd5, Gaa, Gabbr2, Gad2, Gbp4, Gemin5, Glb1l2, Glce, Gm13167, Gm16589, Gnptab, Gns, Gprc5b, Gria1, Grik5, Grin2a, Gtf3c3, Hcfc1, Heg1, Hexb, Htr2c, Ifi211, Ift122,
Igf2, Igfbp2, Igfbp7, Igtp, Insig1, Ipo5, Kcnh1, Kcnj13, Kif1a, Kl, L1cam, Lancl1, Laptm5, Ldlr, Leng8, Lepr, Lrguk, Lrp1, Lrrn1, Ly6e, Lyrm7, Lyz2, Mansc1, Map1a, Map1b,
Mapk7, Mast3, Matn2, Met, Mfrp, Mical2, Mme, Mmp17, Mxra8, Myo1d, Nalcn, Ncdn, Nell2, Nfasc, Nova2, Npc1, Nptxr, Nrcam, Nrip3, Nrsn2, Nsf, Nsg2, Nudt6, Ocln, Ofd1,
Ogn, Pacs1, Pcdh1, Pcdha4, Pcnx1, Pdcd11, Pde2a, Perp, Pgap1, Pgbd5, Plek2, Plxna4, Pnpla6, Prkcg, Prlr, Prm1, Prr32, Prrt2, Ptk2b, Ptprs, Radil, Rapgefl1, Rbl1, Rbp1, Rgs2,
Rnf130, Rnf152, Rpp38, Rps15a-ps7, Scnn1a, Scrt1, Serinc2, Serpina3n, Serpinf1, Sez6, Sfrp1, Sgk1, Sh3d19, Shisa5, Slc16a1, Slc16a2, Slc22a17, Slc22a23, Slc29a4, Slc2a12, Slc38a1, Slc39a14, Slc39a6, Slc4a5, Slc8a2,
Slc9a4, Slc9a8, Slfn5, Slk, Sorl1, Sort1, Spint2, Spon1, Sptlc2, Steap2, Stxbp1, Suco, Sulf1, Syn1, Syp, Syt14, Syt3, Syt6, Sytl5, Taok2, Tbc1d9, Tgfb1i1, Tgfbr3, Thumpd1, Thy1,
Timp2, Tmem131, Tmem212, Tmem254, Tmtc1, Tmx4, Tnfaip8l2, Trf, Trpm3, Ttr, Tubb4a, Txnip, Ucp2, Usp11, Vwa1, Wasf2, Wipf3, Xxylt1, Zdhhc24, Zfp385a, Zfp609, Zfp629, Zmiz1, Zswim5, Zswim8

Down-regulated or lower (250):
S100a13, Ostc, Atp5mk, Gpn2, Ccdc59, Rwdd4a, Rraga, Mindy3, Gjb6, Gm10401, Gm14288, Zbtb16, Npffr1, Ndufaf8, Gng10, Sox2, Emc6, Gabarapl2, Pard3, Sfpq, Zfand5, Dsn1, Tceal1, Arl2bp, Rab18,
Hes1, Elavl4, Gm14308, Ikbkb, Txndc9, Gm14419, Lrrtm3, Oxr1, Gm5345, 2410004B18Rik, Slc27a2, Tlcd3a, Tnfsf13, Atp5mg, Krt10, Afg1l, Immp1l, Gm11225, Dnajb6, Enho, Rpl30, Rnft1, Zfyve21, Abcb9, Pacrg,
Pcdhga5, Hilpda, Nadk2, Tmem100, Zfp157, Nol8, Gm7389, Gm42933, Dr1, Hmgn1, Cby1, Mzt1, Mterf1b, Gm11627, H3f3a, Trim23, Zfp36l1, Gtpbp10, Chmp5, Uqcrb, Nhlrc2, Srsf10, Rab28, Ccdc90b, Extl1,
Zkscan3, Fmc1, Timm8a1, Ndufa12-ps, Cpeb3, Tifa, Zfp607a, Rps8-ps1, Samtor, Gm14667, Snrnp48, Uqcrfs1, Btg1, Usp53, Cables1, Cd164l2, Usp27x, Gnpnat1, Sptssa, Lysmd2, Zbtb26, 1700123O20Rik, Lias, Zfp825, Angptl4,
Lsm8, Zfp503, Pef1, Atg10, Uba3, Gm6710, Zfp691, Mapk11, Pou3f4, Azin1, Ifrd1, Sat1, Pnrc1, Blzf1, Cebpzos, Prrg1, BC002163, Gpr156, Plin4, Trex1, Osbpl3, Prr15, Yes1, Pdcl, Dusp23,
Tra2a, Wnt6, Rpe65, Aamp, Rarb, Irf3, GM9747, Zfp759, Nfkbia, Bet1, Gk, Pdcd10, Smim30, Nadk, Ttc5, Prpsap2, Hnrnph3, Rasgef1b, Dhrs3, Zfp931, Xkr6, Tlr4, Nap1l5, CN725425, Bricd5,
Dapk2, Maoa, Dpm1, Ttc4, Irf2bpl, Nr2f1, Sox1, Sub1, Srp19, Aass, Svip, Cav2, Trmo, Gpt2, Gca, Arl6ip6, Pmvk, Mterf2, Hif3a, Ube2a, H2az2, Rtp1, Kcnn2, Eif4e, Prss45,
Ube2e1, Wrn, Tmem80, FUT10, Hdac4, Pou3f2, Snrpd1, Cox7c-ps1, Sec61g, Fancg, Zfp1003, Zfp36l2, Alg13, Tigd2, Tnfrsf23, Cdc37l1, Gm10273, Yipf4, Clasp2, Rpain, Npas2, Cth, Fam181b, Ccdc28b, Pde6d,
Comt, C1d, Diaph3, Vcf2, Fam180a, Fcsk, Tincr, Golga7, Pin4, Cisd3, Diablo, Kctd1, H3f3b, Gh, Gm2026, Swi5, Zswim3, Gm10705, Tiam2, Timm13, Pole4, Psme3ip1, Stxbp3, Adh5, Sypl2,
Gpat3, Pak2, Gm12663, Abi1, Scp2, Ppp4r3a, Stam, Lcor, Isg20l2, Dynlt1b, Cep20, Mrps26, Sertad3, Snrpb2, Cox20, Ndfip2, Spin2c, Lrrc3b, Srsf7, Carnmt1, Slc25a18, AW822252, Cbln1, Zfp870, Slc71a2

Set: Connexin 43 Immunoregulatory Astrocytes GSE110721 1
Study: GSE110721
